Organism: Homo sapiens
Source: Enrichr library LINCS L1000 Chem Pert
Set type: genes differentially expressed after treatment with a drug or compound
Resource: https://clue.io/

Up-regulated or higher (33):
- ADAM17 (ADAM metallopeptidase domain 17)
- ANXA11 (annexin A11)
- ATG9A (autophagy related 9A)
- BCLAF1 (BCL2 associated transcription factor 1)
- CCL18 (C-C motif chemokine ligand 18)
- CENPS (centromere protein S)
- CEP85 (centrosomal protein 85)
- CERS4 (ceramide synthase 4)
- CHRNA4 (cholinergic receptor nicotinic alpha 4 subunit)
- CROCC (ciliary rootlet coiled-coil, rootletin)
- CYP2R1 (cytochrome P450 family 2 subfamily R member 1)
- DDX19A (DEAD-box helicase 19A)
- DDX3Y (DEAD-box helicase 3 Y-linked)
- EMC7 (ER membrane protein complex subunit 7)
- FAM234B (family with sequence similarity 234 member B)
- HOMER2 (homer scaffold protein 2)
- IDUA (alpha-L-iduronidase)
- INTS9 (integrator complex subunit 9)
- MAPKBP1 (mitogen-activated protein kinase binding protein 1)
- NPEPL1 (aminopeptidase like 1)
- NRG1 (neuregulin 1)
- OXCT1 (3-oxoacid CoA-transferase 1)
- PHKB (phosphorylase kinase regulatory subunit beta)
- PIGB (phosphatidylinositol glycan anchor biosynthesis class B)
- PKLR (pyruvate kinase L/R)
- REEP4 (receptor accessory protein 4)
- RPN1 (ribophorin I)
- SYK (spleen associated tyrosine kinase)
- TGFB2 (transforming growth factor beta 2)
- UBQLN2 (ubiquilin 2)
- VAV3 (vav guanine nucleotide exchange factor 3)
- WASHC3 (WASH complex subunit 3)
- XPNPEP1 (X-prolyl aminopeptidase 1)

Down-regulated or lower (42):
ANO10, ATF1, BLK, CALCRL, CASKIN2, CCL4, CD81, CDK16, CDK4, CDT1, CEP97, CES3, CIAO1, CLN3, CLOCK, COX7B, DCUN1D4, DDR2, DDX3X, DLEC1, DUSP3, EP300, ERC2-IT1, GFPT1, GPD2,
GPR161, HFE, HNRNPH3, IGFBP1, IKBKE, IL22RA1, LSR, MAPKAPK2, MYL9, NENF, NPHS1, NRIP3, NRP1, NUS1P3, RECK, RUVBL1, SYPL1

Gene set: CPC002 PC3 24H-d-64131-10.0
